MAP4K4
Homo sapiens, CM4AI KOLF21J CRISPRi Gene Perturbation Atlas, Harmonizome

Up-regulated genes (205):
PCDHGB4, SLC6A4, GNB4, KCNE4, DNAJC27, NPY2R, LCN1, SLC4A4, NUTM2A, FBXO40, TRAPPC6B, SCN10A, HMGB4, MYOC, CSAG3, NEUROD2, SCNN1G, SPATA6L, C1orf52, FOXC2, YPEL5, CHRNA10, NCBP2L, PRSS57, JUNB,
PMP2, MMP12, PRSS41, SYCP2, IL17RB, NR5A1, RGCC, CLIC3, DOK1, IGFL3, C1orf232, LAPTM5, RNF17, TMC2, BARD1, WFDC10A, TEKTL1, LHFPL7, GOLGA6A, GCNT7, FANCG, CD19, ABHD15, DRC5, MUC13,
LRRC43, PCDHAC2, SULT6B1, BMP3, TTC9B, LGALS4, MCHR2, TNFRSF10A, KRT5, FAM90A1, NANOS3, PPM1L, DTWD2, RAB2B, EXOC3L2, SOX1, CEBPE, LRRC45, SH3TC1, VN1R1, OR51I2, CCNI2, KCNJ9, SOWAHA, PPP1R14D,
IFNK, SPATA46, CSTA, DOK7, MYF5, SLC6A17, TPTE, GATA1, PABPC1L2B, ANKAR, BARX2, NKX6-2, BMP5, STPG3, DIRAS3, PGM5, IFITM3, TNFSF10, HAUS3, GNAZ, MDFIC2, TMPRSS13, SERTM1, SLC35G5, OR51L1,
GALR2, FCER2, PADI1, PLGLB2, TAS2R13, ABCA8, C8orf74, OSTN, MS4A3, CCDC134, NOP2, SELENOI, AMPD1, SHCBP1L, ZNF556, P2RY8, DMRTC1B, MEIKIN, HNRNPUL2, LRCH2, CD300H, KPNB1, PATE1, HMGCR, THOC7,
H2BK1, IL10RA, EP400, CAPS, EIF3A, ZNF641, HTR3E, DUOX2, DYNAP, MCCD1, DMRTC1, ZNF488, SLC26A1, VSX1, PRM1, CALHM3, PLTP, HSPB9, GPR158, SPNS3, GJB3, TRIM52, TRH, SUPT20HL1, GCLC,
CD8B, GAB4, SIX2, INSRR, CD8B2, CES3, ALOX15B, PDYN, SH3BGRL, CEP89, SAP30, TCHH, CHI3L2, CLXN, FANK1, LILRA6, PDE1B, GCSAML, OR2A1, SLC7A4, ERCC6L2, CPLX4, SDR16C5, CBLN2, RBBP8NL,
FIBIN, SCN3A, C8orf58, OCSTAMP, GNG5B, FAM237A, MANEAL, ARSF, ANXA1, SRD5A2, TGM6, NCAPG2, ASB17, CASQ2, OR9H1, MAGED4B, C9orf152, EFCAB12, PHLPP1, IL26, EVPL, SLC6A18, OR8A1, DNASE1L2, AKR7L,
CCDC17, GOLGA7B, RAX, MARK3, TAOK3
